Organism: Homo sapiens
Source: Enrichr library LINCS L1000 Chem Pert
Set type: genes differentially expressed after treatment with a drug or compound
Resource: https://clue.io/

Up-regulated or higher (56):
DICER1, SMNDC1, RFPL2, COL1A1, IL27RA, MAPRE3, ERBB3, AKAP8L, ADRA1A, C6orf62, ZNF329, CRBN, EPHX2, HLTF, KIF5C, CAPRIN1, PLP1, DDX18, HEBP1, CLEC11A, CMAS, HTR5A, FKBP1A, PLS3, PHGDH,
DCHS2, THBS2, RPL18, PPP4C, PKLR, CASKIN2, POLD4, PRAF2, IGHM, ALDOB, KBTBD2, ZNF586, ARHGEF6, AKR1C3, PTK2B, DERA, CDT1, FOXC2, CCL25, CLN3, ABCA1, PLXNA1, SMC1A, HDC, DNAI2,
CEP97, YTHDF2, ALDH18A1, CCHCR1, SLC3A2, HSP90B1

Down-regulated or lower (37):
- ALDOB (aldolase, fructose-bisphosphate B)
- ATF1 (activating transcription factor 1)
- ZSWIM1 (zinc finger SWIM-type containing 1)
- CALM1 (calmodulin 1)
- GMDS (GDP-mannose 4,6-dehydratase)
- HAX1 (HCLS1 associated protein X-1)
- PRR7 (proline rich 7, synaptic)
- ARID5B (AT-rich interaction domain 5B)
- HNRNPH3 (heterogeneous nuclear ribonucleoprotein H3)
- PTK2 (protein tyrosine kinase 2)
- DSN1 (DSN1 component of MIS12 kinetochore complex)
- ZSCAN2 (zinc finger and SCAN domain containing 2)
- CPM (carboxypeptidase M)
- ALDH9A1 (aldehyde dehydrogenase 9 family member A1)
- FIRRM (FIGNL1 interacting regulator of recombination and mitosis)
- COL19A1 (collagen type XIX alpha 1 chain)
- GATA3 (GATA binding protein 3)
- ZSCAN5A (zinc finger and SCAN domain containing 5A)
- ZXDC (ZXD family zinc finger C)
- STAT5B (signal transducer and activator of transcription 5B)
- DDR2 (discoidin domain receptor tyrosine kinase 2)
- CASP6 (caspase 6)
- HBB (hemoglobin subunit beta)
- ACSBG1 (acyl-CoA synthetase bubblegum family member 1)
- ZSCAN18 (zinc finger and SCAN domain containing 18)
- DNAJC16 (DnaJ heat shock protein family (Hsp40) member C16)
- HLA-DMA (major histocompatibility complex, class II, DM alpha)
- ZWILCH (zwilch kinetochore protein)
- ID4 (inhibitor of DNA binding 4)
- ARHGAP28 (Rho GTPase activating protein 28)
- BZW1 (basic leucine zipper and W2 domains 1)
- COPZ1 (coat protein complex I subunit zeta 1)
- CROCCP3 (CROCC pseudogene 3)
- ATXN7L1 (ataxin 7 like 1)
- LINC01565 (long independently transcribed non-coding RNA 1565)
- DAXX (death domain associated protein)
- EEF1D (eukaryotic translation elongation factor 1 delta)

Set: CPC007 PC3 6H-BRD-K88198340-10.0
